Organism: Homo sapiens
Source: Harmonizome dataset LINCS L1000 CMAP Signatures of Differentially Expressed Genes for Small Molecules
Set type: small molecule perturbation
Association: gene-small molecule associations by differential expression of gene following small molecule perturbation
Measurement: gene expression by L1000 assay

Increased expression (156):
DHRS2, ALCAM, LXN, IL18, HLA-E, SNX2, LETMD1, ESR1, MOAP1, GATA3, BEX3, PPBP, CCNG1, CEACAM6, SYNJ2, N4BP2L2, EIF3E, SCGB1D2, HNMT, EIF3D, DUSP1, QARS, TANK, WASL, ASMTL,
MXI1, C2CD2, NBR1, MLPH, S100P, IL20RA, MAGED2, SCGB2A1, GM2A, LGALS3BP, FOXO3, TNS3, STAT6, DAPK1, AGR2, USP34, NPIPB3, RPL36, POLR1D, EIF4B, NPM1, IRS1, CDC16, REEP5, RAB11FIP1,
BASP1, SNHG32, MGLL, GDF15, MAN2A1, LGALS8, NCK2, PDLIM5, ABCG1, IMPDH2, FXR1, CEACAM5, PARP4, TFF3, HPGD, CCNG2, MUC5B, HSD17B11, SELENOP, SULT1A1, HBP1, SP110, GALNT7, GCC2, RSL1D1,
LGALS3, RGS10, DSG2, EXOC1, PF4, NEAT1, IFITM1, ANXA4, PLAAT4, SYT1, SMAD3, CYTH1, ABCA1, IGBP1, ITPR3, DUSP5, KRT18, BCAS1, MTUS1, SPDEF, ACTA2, CD55, EPAS1, EEF1D, ANKRA2,
AMIGO2, CBR3, CBLB, CLU, GALC, CDK7, HES1, LPAR1, FLNB, ZNF277, SH3YL1, NOP53, DCLK1, CDK5RAP3, CAPN3, NMI, 1060P11.3, FST, ARMCX6, ZKSCAN1, BDKRB2, MYOF, CFLAR, TRIM2, NDRG1,
CAMLG, SH3BP4, TRAF5, SQSTM1, LY75, CAV1, N4BP2L1, MAPK8IP3, CIRBP, TRPM4, P2RX4, DARS1, NRIP1, PHF11, RND3, MYO6, EEF1A2, KLHDC2, SMARCA1, CTSL, SNAP25, ELF3, PPL, LAMP2, MAFF,
PTX3, PCM1, DLK1, AHNAK, IFI27, MVP

Decreased expression (119):
- ADH1B (alcohol dehydrogenase 1B (class I), beta polypeptide)
- AGT (angiotensinogen)
- AK4 (adenylate kinase 4)
- AMD1 (adenosylmethionine decarboxylase 1)
- AQP1 (aquaporin 1 (Colton blood group))
- ATAD2 (ATPase family AAA domain containing 2)
- AURKA (aurora kinase A)
- BANF1 (barrier to autointegration nuclear assembly factor 1)
- BBOX1 (gamma-butyrobetaine hydroxylase 1)
- BIRC5 (baculoviral IAP repeat containing 5)
- C1QBP (complement C1q binding protein)
- CA2 (carbonic anhydrase 2)
- CCR2 (C-C motif chemokine receptor 2)
- CDC25A (cell division cycle 25A)
- CDC42 (cell division cycle 42)
- CDH2 (cadherin 2)
- CDK1 (cyclin dependent kinase 1)
- CDKN2C (cyclin dependent kinase inhibitor 2C)
- CKLF (chemokine like factor)
- CKS1B (CDC28 protein kinase regulatory subunit 1B)
- CKS2 (CDC28 protein kinase regulatory subunit 2)
- COTL1 (coactosin like F-actin binding protein 1)
- CRYAB (crystallin alpha B)
- CTPS1 (CTP synthase 1)
- CYCS (cytochrome c, somatic)
- CYP1B1 (cytochrome P450 family 1 subfamily B member 1)
- DCK (deoxycytidine kinase)
- DCXR (dicarbonyl and L-xylulose reductase)
- DEGS1 (delta 4-desaturase, sphingolipid 1)
- DHCR7 (7-dehydrocholesterol reductase)
- EBP (EBP cholestenol delta-isomerase)
- ELP5 (elongator acetyltransferase complex subunit 5)
- ENO1 (enolase 1)
- ESPL1 (extra spindle pole bodies like 1, separase)
- FEN1 (flap structure-specific endonuclease 1)
- FHL1 (four and a half LIM domains 1)
- FKBP1A (FKBP prolyl isomerase 1A)
- FOXG1 (forkhead box G1)
- GALNT14 (polypeptide N-acetylgalactosaminyltransferase 14)
- GOLT1B (golgi transport 1B)
- GSTA1 (glutathione S-transferase alpha 1)
- H2AX (H2A.X variant histone)
- HACD3 (3-hydroxyacyl-CoA dehydratase 3)
- HIGD1A (HIG1 hypoxia inducible domain family member 1A)
- HLA-DQA1 (major histocompatibility complex, class II, DQ alpha 1)
- HLA-DQB1 (major histocompatibility complex, class II, DQ beta 1)
- HMGCS1 (3-hydroxy-3-methylglutaryl-CoA synthase 1)
- HSPA14 (heat shock protein family A (Hsp70) member 14)
- HSPA1A (heat shock protein family A (Hsp70) member 1A)
- HSPE1 (heat shock protein family E (Hsp10) member 1)
- ICMT (isoprenylcysteine carboxyl methyltransferase)
- ID1 (inhibitor of DNA binding 1)
- IFRD2 (interferon related developmental regulator 2)
- IRF8 (interferon regulatory factor 8)
- JPT1 (Jupiter microtubule associated homolog 1)
- KANK1 (KN motif and ankyrin repeat domains 1)
- KPNA2 (karyopherin subunit alpha 2)
- KRT14 (keratin 14)
- KRT5 (keratin 5)
- KRT6A (keratin 6A)
- KRT6B (keratin 6B)
- LAGE3 (L antigen family member 3)
- LBR (lamin B receptor)
- LPL (lipoprotein lipase)
- LRRC59 (leucine rich repeat containing 59)
- MALT1 (MALT1 paracaspase)
- MARS1 (methionyl-tRNA synthetase 1)
- MCM10 (minichromosome maintenance 10 replication initiation factor)
- MED21 (mediator complex subunit 21)
- MLEC (malectin)
- MOXD1 (monooxygenase DBH like 1)
- MYBL2 (MYB proto-oncogene like 2)
- MYCBP (MYC binding protein)
- NDUFS6 (NADH:ubiquinone oxidoreductase subunit S6)
- NDUFS8 (NADH:ubiquinone oxidoreductase core subunit S8)
- NME1 (NME/NM23 nucleoside diphosphate kinase 1)
- PARP2 (poly(ADP-ribose) polymerase 2)
- PCCB (propionyl-CoA carboxylase subunit beta)
- PDZK1 (PDZ domain containing 1)
- PEA15 (proliferation and apoptosis adaptor protein 15)
- PEG10 (paternally expressed 10)
- PGAM1 (phosphoglycerate mutase 1)
- PHGDH (phosphoglycerate dehydrogenase)
- PLAAT1 (phospholipase A and acyltransferase 1)
- PLK1 (polo like kinase 1)
- PLOD2 (procollagen-lysine,2-oxoglutarate 5-dioxygenase 2)
- POLE3 (DNA polymerase epsilon 3, accessory subunit)
- POSTN (periostin)
- PPIC (peptidylprolyl isomerase C)
- PPP1R3C (protein phosphatase 1 regulatory subunit 3C)
- RAB5IF (RAB5 interacting factor)
- RRM2 (ribonucleotide reductase regulatory subunit M2)
- S100A2 (S100 calcium binding protein A2)
- S100A7 (S100 calcium binding protein A7)
- SDF2L1 (stromal cell derived factor 2 like 1)
- SLC16A1 (solute carrier family 16 member 1)
- SLC1A1 (solute carrier family 1 member 1)
- SLC35B1 (solute carrier family 35 member B1)
- SLC7A5 (solute carrier family 7 member 5)
- SORBS1 (sorbin and SH3 domain containing 1)
- SRM (spermidine synthase)
- SRPRB (SRP receptor subunit beta)
- SSX2IP (SSX family member 2 interacting protein)
- STK26 (serine/threonine kinase 26)
- STMN1 (stathmin 1)
- TCL1A (TCL1 family AKT coactivator A)
- TGFBI (transforming growth factor beta induced)
- TMEM45A (transmembrane protein 45A)
- TMEM47 (transmembrane protein 47)
- TNC (tenascin C)
- TNFRSF11B (TNF receptor superfamily member 11b)
- TPM1 (tropomyosin 1)
- TRIP13 (thyroid hormone receptor interactor 13)
- TUBG1 (tubulin gamma 1)
- UBE2S (ubiquitin conjugating enzyme E2 S)
- UCHL1 (ubiquitin C-terminal hydrolase L1)
- VBP1 (VHL binding protein 1)
- ZBTB18 (zinc finger and BTB domain containing 18)
- ZWINT (ZW10 interacting kinetochore protein)

Gene list: BRD-K94012289_OSI-027_SKBR3_24_h_10_um
